# Ropivacaine (hydrochloride monohydrate)_HT-29

Organism: Homo sapiens
Source: Harmonizome dataset Tahoe Therapeutics Tahoe 100M Perturbation Atlas
Set type: drug perturbation
Association: gene-drug perturbation associations by differential expression of gene following drug perturbation
Measurement: gene expression by RNA-seq

Ropivacaine (hydrochloride monohydrate) perturbation in HT-29 cell line (Tahoe Therapeutics)

Increased expression (100):
HSP90B1, LMO7, UBC, EZR, JUN, HSPA5, RPS27A, EXT1, PDIA4, EMP1, KRT20, SLC12A2, PTMA, NDRG1, RPS3, ENO1, CALR, TPT1, GFPT1, FOSB, EXPH5, LDHA, ATF3, FBXO32, ATP1B1,
CALU, SQSTM1, LOC102724023, PDIA3, CD55, PPP1R15A, PELI1, CANX, HDLBP, KDM3A, NPM1, SLC7A1, MBNL2, P4HA1, PTPRK, IARS1, TRIB1, RHPN2, DNAJC5, EPS8, SGMS2, HKDC1, MYADM, AREG, NT5DC3,
AKAP13, ARIH1, CYSTM1, HSP90AB1, FAM13A, HM13, ANKHD1, ESYT2, LOC112694756, ERRFI1, ARHGAP42, HSPA9, TM4SF4, SET, PLK2, SLC25A36, ACTN4, LGR4, ATP2B1, PTPRF, SPDYA, FOS, P4HB, ANP32A, CLPTM1L,
TJP1, FTH1, CCNY, CSDE1, EIF3H, PDIA6, AHNAK, IGF2BP2, ADIPOR2, MARCHF6, SEC31A, GRB10, RACK1, ANXA1, MACC1, TMC5, EEPD1, XPOT, TSPAN3, MPZL3, MLPH, DYRK1A, DNAJC3, ASPH, NCEH1

Decreased expression (100):
RPS6, RPL35A, RPLP1, RPS19, EGR1, RPL23, SLC45A4, LYZ, RPLP2, RPS13, ADARB1, RPL21, GCNT3, RPL34, MKI67, B2M, RPL11, HSP90AA1, SMAD3, MUC5AC, SYNE2, PLEC, UBE2D3, RPL28, ATP5F1E,
RPL35, YWHAZ, CYP3A5, KRT19, RPL5, INTS6, TXNRD1, MYH14, GNAS, RPL31, POTEF, PKM, STK24, RPL19, RPL9, RPS21, RPS11, C6orf132, RPS16, JUP, RB1CC1, WNK1, RPS29, TOP2A, GMDS,
B4GALT5, NAALADL2, FRY, HMGB1, N4BP2L2, CNRIP1, AVL9, CAMK2D, RPS23, RPS14, EEF1A1, EIF4G2, FOSL1, RPS8, SPINT2, RPL17-C18orf32, AGO2, IRF1, VCL, HIVEP1, TMSB10, IL6ST, SERPINA1, UQCRQ, BCKDHB,
RPL36, PAN3, ZNFX1, AGAP1, ANLN, CCNL1, CD46, CLDN4, SCAF11, PRKN, SKIL, PRDX1, CDK6, ZSWIM6, PARP4, MSN, SERPINB1, PLOD2, GSE1, SEMA4B, NUSAP1, ATP6V0C, PTPN12, ATF4, DIP2B
